Experiment: MYB OE HUMAN GSE2815 CREEDSID GENE 1740 UP
Species: Homo sapiens
Database: ChEA3 benchmark signatures
Content: genes that go up after a single transcription factor is knocked out, knocked down or overexpressed (GEO study)

Genes (468):
SLC3A2 FTH1 RPS21 APRT MRPL18 RHOC SF3B4 HSPA1B NUCLEOLIN GDE1 ESRP2 H1-10 GID8 DPP3 PABPC3 DSP COXFA4 SEC11A KPNA2 AEN LITAF RPL19 BAG6 TSPAN13 DHCR24
SAC3D1 MAP1LC3B YWHAQ PCTP UCP2 LGALS3 PGD IRAK1 TGFBI RPS20 MYL12B HSPA8 S100P SDC1 RBX1 GTF3A GOT2 RTN4 PSMD8 NEDD8 AHNAK IPO4 NQO1 CAPNS1 MAPK3
TPBG YBX1 TFRC QSOX1 RPS16 CMTM6 H3P6 PHF10 FLNA DYNLL1 PAPSS1 C1QBP TOR1B CCND3 EDF1 CRABP2 MPC2 LAPTM4B LOXL1 NSA2 ATP5MG ARF6 RRM2 MGST3 CDKN1A
TST CDK5RAP3 CD24 CELSR2 PSMB3 CCT5 ACTB APLP2 PGAM1 NDUFAB1 NDRG1 SSR4 RNPS1 BSG PLIN3 PFKP DDX41 SH3BGRL3 SELENOT CORO1C LDHA BSPRY EIF3H OAZ1 ARL6IP1
RPL22 ATP5PD GPI MIR1244-3 SPATS2L RPS8 RPL5 APMAP PRDX1 MLF2 CHCHD2 RPL26 PAFAH1B3 CALR TRIM28 RPL35 GNAS MRPS2 MAP2K1 MSRB1 CDKN3 TMEM183BP DSTN ARF5 PARK7
LRRC59 ANP32B TUBB6 HPCAL1 SCRN1 CTNNAL1 EIF3CL HADHB STUB1 PA2G4 CANX KRT16 GABARAP UGP2 TM9SF2 GNB2 FXYD3 RPN2 BZW1 MT2A NFE2L2 ATP1B3 CBR3 BUD23 ITM2B
CDIPT ACTN4 SLC7A5 RBBP7 ATP1A1 CERS2 RHOA DBI PSMC4 PSMC3 NHP2 SNRPB SLC10A3 DDX21 SPCS1 STAU1 RAD23B PRC1 TKT PSME1 RAC1 DNAJA1 TPD52L1 IER2 XBP1
CDH1 TUBB3 FHL2 TMEM109 HYOU1 NDUFA13 HSPB1 NDUFC1 ISG20 SPATA20 IGFBP4 LPCAT1 BSCL2 REXO2 GMNN NDUFS5 ADRM1 RPS6 TOMM7 NOSIP RNF103 PPP1CA GLUL NAP1L1 QARS
GNG5 PABPC1 RBM14 TUFM COX6B1 SLX1A SRM PSMA6 ATP5F1D SQLE TACSTD2 CBX3 EEF2 PHB2 PKM HSP90AA1 HSPA1A PSMD12 PYGB RPL27 TPI1 COX7A2L HDGF PEBP1 FDFT1
TOB1 CHMP1A BLOC1S5 ELOB KRT19 RETREG2 GDPD3 PSMB6 HK1 CKS2 NME1-NME2 H2BC21 PNP CMC2 RPS3 EVL PPP4C BOLA2 EEF1A2 PTTG1IP ATP5PB ESRP1 S100A10 SERPINA3 CIB1
SAT1 KARS1 ICAM3 RPL13AP6 SDCBP PPA1 NPDC1 FABP5 FBP1 EFHD1 ATP5MC3 H2AZ1 SFN SLC25A3 PDXDC1 RPL14 DDB2 EIF4A3 SLC25A24 TPD52L2 LGALS1 EIF3L RPL10A ZNF217 RPL9
MLPH GDI2 YWHAZ RPS25 HSPH1 ISOC2 PPM1E TUBA1C GLO1 PDXK MGP DNAJB1 IMPA2 BTG1 YY1 HINT1 MUC1 H2BC12 ST6GALNAC2 CDC50B HNRNPF SRPRB CETN2 ECHS1 GRINA
RPS27A NHERF1 EMP2 RPL36A DDX5 MT1X ACTG1 SUMO2 MARCHF5 HMGB1 UQCRFS1 MT1HL1 SPINT2 SLC20A1 PSMB7 ASS1 KLK6 CSDE1 TSEN34 MYH9 GATAD2A DHRS2 TMEM106C HIF1A PRDX6
HMGN1 RHOD SH3YL1 POLR2H ETF1 COX5A EIF6 KLHDC2 TEX2 CNBP MCM7 VAPA CUTA UQCRC1 BUB3 JUP AP2S1 CAPZA1 ACOT7 PPP1R14B HNRNPAB COX7B EPCAM PPIF GSPT1
GMPS EIF3D FTH1P5 TAX1BP1 NDFIP1 SLC39A6 PTGES3 MT1H TGIF1 GABARAPL2 GNAI3 JUND FTSJ3 CS LRP10 RPS26 DDR1 KCMF1 FTL FIS1 SERINC5 CSNK2B EPHX1 ABCC3 TMSB10
CEBPB TIPARP CTSB EEF1B2 AKAP1 ESYT1 RPS7 TFF1 P4HB GLA CDC25B ARCN1 GPX4 RRAGA IDH2 CTSD RNF44 RPL4 GDI1 UQCRQ RBM47 SOX9 NDUFB1 TPM4 EIF3K
RPS15 H2BC12L NDUFA1 HIGD2A GSTM3 PPM1D UBE2I PTMA RPL13 EIF2AK1 BTF3 ALDOA HSPD1 SYPL1 PLPP2 DDB1 U2AF1 THOC7 ATP5F1B SEPTIN9 RRS1 CD81 HUWE1 MIR21 OAT
ARF1 S100A11 ATP6V0B NARF TECR RAB13 ATP6AP1 ACADVL SUPT4H1 MIF NANS SARS1 TUBB4B RPLP1 GDF15 TSPAN1 BCAP31 ACTN1 CAP1 PPDPF ENO1 SOD1 ZNF706 RLIM DRG1
H2AC19 GGCT SKP1 NELFE RPL36 ISYNA1 IER3 SUPT16H PRAF2 RHOB ANXA2 MAZ G6PD RPL3 ATP6V1G1 PCBP1 MEA1 MAEA
